Organism: Homo sapiens
Source: Harmonizome dataset LINCS L1000 CMAP Signatures of Differentially Expressed Genes for Small Molecules
Set type: small molecule perturbation
Association: gene-small molecule associations by differential expression of gene following small molecule perturbation
Measurement: gene expression by L1000 assay

Increased expression (32):
MMD, WIPI1, RSRP1, SAT1, PLIN2, NQO1, FOXO4, CLIC4, BMP2, CDKN1A, PMAIP1, CA2, ITM2C, EFHD1, PBXIP1, MAP1LC3B, TP53BP2, VGLL4, EZR, STX1A, GDF15, DDIT4, NEU1, 1060P11.3, HECA,
SQSTM1, PLAU, MMP11, HMOX1, AKR1C3, MMP1, H1-0

Decreased expression (9):
- KRT5 (keratin 5)
- KRT15 (keratin 15)
- CCND1 (cyclin D1)
- SYNCRIP (synaptotagmin binding cytoplasmic RNA interacting protein)
- IGFBP3 (insulin like growth factor binding protein 3)
- GTPBP8 (GTP binding protein 8)
- ZBED2 (zinc finger BED-type containing 2)
- FHL2 (four and a half LIM domains 2)
- FOSL1 (FOS like 1, AP-1 transcription factor subunit)

Set: BRD-A19248578_L5288-1MG_PC3_6.0_h_10.0_um
